Gene list: CPC007 HCC515 6H-k784-3187-10.0
Species: Homo sapiens
Database: Enrichr library LINCS L1000 Chem Pert
Set type: genes differentially expressed after treatment with a drug or compound
Resource: https://clue.io/

Up-regulated or higher (94):
- AASS (aminoadipate-semialdehyde synthase)
- ABCA4 (ATP binding cassette subfamily A member 4)
- ADARB1 (adenosine deaminase RNA specific B1)
- ARHGEF3 (Rho guanine nucleotide exchange factor 3)
- AZGP1P1 (AZGP1 pseudogene 1)
- BSPRY (B-box and SPRY domain containing)
- C5 (complement C5)
- CD44 (CD44 molecule (IN blood group))
- CDK10 (cyclin dependent kinase 10)
- CEP76 (centrosomal protein 76)
- CPD (carboxypeptidase D)
- DDB1 (damage specific DNA binding protein 1)
- DDX28 (DEAD-box helicase 28)
- DERA (deoxyribose-phosphate aldolase)
- DICER1 (dicer 1, ribonuclease III)
- DNAI2 (dynein axonemal intermediate chain 2)
- DSN1 (DSN1 component of MIS12 kinetochore complex)
- DTNA (dystrobrevin alpha)
- ECEL1 (endothelin converting enzyme like 1)
- ECPAS (Ecm29 proteasome adaptor and scaffold)
- EZH1 (enhancer of zeste 1 polycomb repressive complex 2 subunit)
- FBXL12 (F-box and leucine rich repeat protein 12)
- FGFR4 (fibroblast growth factor receptor 4)
- GLP2R (glucagon like peptide 2 receptor)
- GPAA1 (glycosylphosphatidylinositol anchor attachment 1)
- HAVCR1 (hepatitis A virus cellular receptor 1)
- HEMK1 (HemK methyltransferase 1, mitochondrial release factors N(5)-glutamine)
- HLF (HLF transcription factor, PAR bZIP family member)
- HNF4G (hepatocyte nuclear factor 4 gamma)
- HNRNPA3 (heterogeneous nuclear ribonucleoprotein A3)
- HOMER2 (homer scaffold protein 2)
- HSP90B1 (heat shock protein 90 beta family member 1)
- HSPH1 (heat shock protein family H (Hsp110) member 1)
- IGHM (immunoglobulin heavy constant mu)
- IL16 (interleukin 16)
- INF2 (inverted formin 2)
- INO80B (INO80 complex subunit B)
- ITGA2B (integrin subunit alpha 2b)
- ITGB3 (integrin subunit beta 3)
- KATNA1 (katanin catalytic subunit A1)
- KCNJ12 (potassium inwardly rectifying channel subfamily J member 12)
- KCNMA1 (potassium calcium-activated channel subfamily M alpha 1)
- KIAA0319L (KIAA0319 like)
- KIF18B (kinesin family member 18B)
- LMX1B (LIM homeobox transcription factor 1 beta)
- MAP2K2 (mitogen-activated protein kinase kinase 2)
- MARS1 (methionyl-tRNA synthetase 1)
- MEIS3P1 (Meis homeobox 3 pseudogene 1)
- MELK (maternal embryonic leucine zipper kinase)
- MSX1 (msh homeobox 1)
- MT1G (metallothionein 1G)
- MTMR7 (myotubularin related protein 7)
- MVP (major vault protein)
- NBR1 (NBR1 autophagy cargo receptor)
- NCR3 (natural cytotoxicity triggering receptor 3)
- NPAS2 (neuronal PAS domain protein 2)
- NPDC1 (neural proliferation, differentiation and control 1)
- NPEPL1 (aminopeptidase like 1)
- NR0B1 (nuclear receptor subfamily 0 group B member 1)
- NR0B2 (nuclear receptor subfamily 0 group B member 2)
- NREP (neuronal regeneration related protein)
- NUDT21 (nudix hydrolase 21)
- OLFML2B (olfactomedin like 2B)
- PAX4 (paired box 4)
- PHGDH (phosphoglycerate dehydrogenase)
- PKLR (pyruvate kinase L/R)
- PLCE1 (phospholipase C epsilon 1)
- PLPBP (pyridoxal phosphate binding protein)
- POLE2 (DNA polymerase epsilon 2, accessory subunit)
- PPP2R5B (protein phosphatase 2 regulatory subunit B'beta)
- PPP2R5C (protein phosphatase 2 regulatory subunit B'gamma)
- PRX (periaxin)
- PTK2B (protein tyrosine kinase 2 beta)
- PTPN21 (protein tyrosine phosphatase non-receptor type 21)
- REEP4 (receptor accessory protein 4)
- REG1CP (regenerating family member 1 gamma, pseudogene)
- RFPL2 (ret finger protein like 2)
- RNGTT (RNA guanylyltransferase and 5'-phosphatase)
- RPA1 (replication protein A1)
- RREB1 (ras responsive element binding protein 1)
- SFI1 (SFI1 centrin binding protein)
- SORBS3 (sorbin and SH3 domain containing 3)
- ST8SIA3 (ST8 alpha-N-acetyl-neuraminide alpha-2,8-sialyltransferase 3)
- SYNRG (synergin gamma)
- TADA3 (transcriptional adaptor 3)
- TAF4 (TATA-box binding protein associated factor 4)
- TAF6 (TATA-box binding protein associated factor 6)
- TANK (TRAF family member associated NFKB activator)
- TLCD3A (TLC domain containing 3A)
- TRIM13 (tripartite motif containing 13)
- UTP14A (UTP14A small subunit processome component)
- VEGFA (vascular endothelial growth factor A)
- ZNF329 (zinc finger protein 329)
- ZNF586 (zinc finger protein 586)

Down-regulated or lower (89):
ABHD14A, ADAMTS2, ADAR, AKAP13, ALDH3B1, ALDH6A1, AMBN, ARHGAP33, ARHGAP35, ARID3B, ASMT, ATF4, ATF7IP, ATXN7L1, AURKA, BBS7, BLMH, BLNK, BLOC1S1, BNIP3L, BUB1, CACNB1, CALCB, CALU, CAPRIN2,
CASP10, CCN2, CCPG1, CD24, CDH22, CENPM, CLDN11, CLINT1, CRB1, CYB5B, CYB5R4, CYLD, CYP2A7, DAXX, DNASE2, DUSP1, EGFR, FAM222B, FAM53B, FERMT2, FHL2, FLOT1, FMO2, FRMD8, FUBP1,
FXYD6, GABRA4, GARRE1, GNAS, H4C4, HBB, HDAC6, HESX1, HMGCS1, HROB, IMPDH1, ITCH, KIF5C, KPLCE, KRT8P12, LPGAT1, MAN2B1, MBNL1, MLLT11, MTCL1, MYBL2, NCK2, NR1H2, PAFAH1B3, PARP2,
PCM1, PIK3R4, PPAT, RALA, RSRP1, RXYLT1, SCRN1, SMNDC1, SOCS2, STAT5B, TBXA2R, TMCO1, ZNF821, ZNF862
